Tofacitinib (citrate)_LOX-IMVI
Homo sapiens, Harmonizome dataset Tahoe Therapeutics Tahoe 100M Perturbation Atlas

Tofacitinib (citrate) perturbation in LOX-IMVI cell line (Tahoe Therapeutics)

Set type: drug perturbation
Association: gene-drug perturbation associations by differential expression of gene following drug perturbation
Measurement: gene expression by RNA-seq

Increased expression (100):
ERRFI1, MAP4K4, SMURF2, VCL, TXNRD1, ITGB1, RPS6, CD44, PABPC1, EEF1A1, HDAC9, HAS2, FRMD6, RUNX1, KLF7, MSN, LSAMP, RASSF8, EPB41L2, BCAR3, ADAM19, CALD1, CDK17, EIF4B, BTG1,
LIMA1, PPP1R15A, PBX3, ITGA6, HIVEP2, MYH9, FTH1, NTM, RPS18, CMSS1, BNIP3, ASAP1, EIF3A, RTN4, P4HA1, DTNA, EEF2, ATP13A3, ANKRD28, NAV3, MKI67, JMJD1C, PAWR, TXNIP, TFPI,
RHOA, EIF1, ADAM9, IGF2BP2, KCNMA1, MARCHF4, KPNA4, RND3, ADAMTS1, PSME4, RPS2, FOSL1, SRRM2, RFX8, ENKUR, ZEB1, AXL, ERBIN, TEAD1, TNNC1, BDNF, NPC1, PICALM, CASC3, SPRED1,
IL1RAPL1, TPM3, TM4SF19, EIF3E, DNMBP, MED13L, RNF145, LOXL2, VMP1, RPS7, ALCAM, RPL11, RPL26, DCBLD2, RPL3, KTN1, RB1CC1, SIK3, RPS3, AKAP12, ELL2, CDK14, CENPF, KAT6A, ETS1

Decreased expression (100):
- VIM (vimentin)
- GAPDH (glyceraldehyde-3-phosphate dehydrogenase)
- GPC6 (glypican 6)
- TMSB10 (thymosin beta 10)
- SLC8A1 (solute carrier family 8 member A1)
- CDH13 (cadherin 13)
- HSP90B1 (heat shock protein 90 beta family member 1)
- PRKG1 (protein kinase cGMP-dependent 1)
- ASPH (aspartate beta-hydroxylase)
- ACTG1 (actin gamma 1)
- NDRG1 (N-myc downstream regulated 1)
- HSP90AA1 (heat shock protein 90 alpha family class A member 1)
- RPL23 (ribosomal protein L23)
- PTPRD (protein tyrosine phosphatase receptor type D)
- ADAMTS6 (ADAM metallopeptidase with thrombospondin type 1 motif 6)
- HNRNPA2B1 (heterogeneous nuclear ribonucleoprotein A2/B1)
- RBMS3 (RNA binding motif single stranded interacting protein 3)
- UBC (ubiquitin C)
- RPS27A (ribosomal protein S27a)
- TRIO (trio Rho guanine nucleotide exchange factor)
- AGAP1 (ArfGAP with GTPase domain, ankyrin repeat and PH domain 1)
- HSPA5 (heat shock protein family A (Hsp70) member 5)
- HSP90AB1 (heat shock protein 90 alpha family class B member 1)
- RIGI (RNA sensor RIG-I)
- NALF1 (NALCN channel auxiliary factor 1)
- PTK2 (protein tyrosine kinase 2)
- INTS6 (integrator complex subunit 6)
- CALM1 (calmodulin 1)
- MAPKAP1 (MAPK associated protein 1)
- RPLP1 (ribosomal protein lateral stalk subunit P1)
- PHACTR1 (phosphatase and actin regulator 1)
- NAV1 (neuron navigator 1)
- TPT1 (tumor protein, translationally-controlled 1)
- PKM (pyruvate kinase M1/2)
- LIMCH1 (LIM and calponin homology domains 1)
- IMMP2L (inner mitochondrial membrane peptidase subunit 2)
- IFI16 (interferon gamma inducible protein 16)
- TRPS1 (transcriptional repressor GATA binding 1)
- EFNA5 (ephrin A5)
- NABP1 (nucleic acid binding protein 1)
- SP100 (SP100 nuclear body protein)
- PCBP2 (poly(rC) binding protein 2)
- ZNF804A (zinc finger protein 804A)
- GNAS (GNAS complex locus)
- STAT1 (signal transducer and activator of transcription 1)
- MAP3K20 (mitogen-activated protein kinase kinase kinase 20)
- ERO1A (endoplasmic reticulum oxidoreductase 1 alpha)
- FNDC3B (fibronectin type III domain containing 3B)
- KIAA1549L (KIAA1549 like)
- NAP1L1 (nucleosome assembly protein 1 like 1)
- STC1 (stanniocalcin 1)
- RPL27A (ribosomal protein L27a)
- DNAJA1 (DnaJ heat shock protein family (Hsp40) member A1)
- HSPH1 (heat shock protein family H (Hsp110) member 1)
- GBE1 (1,4-alpha-glucan branching enzyme 1)
- FGFR1 (fibroblast growth factor receptor 1)
- AHNAK (AHNAK nucleoprotein)
- PCDH9 (protocadherin 9)
- RNF213 (ring finger protein 213)
- TLE4 (TLE family member 4, transcriptional corepressor)
- CTNNA1 (catenin alpha 1)
- TANC2 (tetratricopeptide repeat, ankyrin repeat and coiled-coil containing 2)
- RPL8 (ribosomal protein L8)
- TTC3 (tetratricopeptide repeat domain 3)
- WSB1 (WD repeat and SOCS box containing 1)
- GNAQ (G protein subunit alpha q)
- LASP1 (LIM and SH3 protein 1)
- RPLP2 (ribosomal protein lateral stalk subunit P2)
- C2CD2 (C2 calcium dependent domain containing 2)
- MBD5 (methyl-CpG binding domain protein 5)
- SEPTIN7 (septin 7)
- APBB2 (amyloid beta precursor protein binding family B member 2)
- NUFIP2 (nuclear FMR1 interacting protein 2)
- KDM4C (lysine demethylase 4C)
- RPS24 (ribosomal protein S24)
- CAVIN1 (caveolae associated protein 1)
- KIAA1217 (KIAA1217)
- FTL (ferritin light chain)
- HIPK2 (homeodomain interacting protein kinase 2)
- SCD (stearoyl-CoA desaturase)
- PRKCE (protein kinase C epsilon)
- SFPQ (splicing factor proline and glutamine rich)
- LIMS1 (LIM zinc finger domain containing 1)
- RPS19 (ribosomal protein S19)
- MAP4 (microtubule associated protein 4)
- ZSWIM6 (zinc finger SWIM-type containing 6)
- REV3L (REV3 like, DNA directed polymerase zeta catalytic subunit)
- TAOK1 (TAO kinase 1)
- PTPRG (protein tyrosine phosphatase receptor type G)
- EIF2AK2 (eukaryotic translation initiation factor 2 alpha kinase 2)
- MSR1 (macrophage scavenger receptor 1)
- LPP (LIM domain containing preferred translocation partner in lipoma)
- PGK1 (phosphoglycerate kinase 1)
- MTHFD1L (methylenetetrahydrofolate dehydrogenase (NADP+ dependent) 1 like)
- IFI6 (interferon alpha inducible protein 6)
- TMEM263 (transmembrane protein 263)
- NBAS (NBAS subunit of NRZ tethering complex)
- GLS2 (glutaminase 2)
- ATRX (ATRX chromatin remodeler)
- ADAM32 (ADAM metallopeptidase domain 32)
